Gene list: LJP005 HCC515 24H-dovitinib-10
Species: Homo sapiens
Database: Enrichr library LINCS L1000 Chem Pert
Set type: genes differentially expressed after treatment with a drug or compound
Resource: https://clue.io/

Up-regulated or higher (73):
ANPEP, ANXA3, AREG, ATF3, AZU1, BAZ1A, BTG2, CCDC92, CCN1, CD24, CDKN1A, CEACAM6, CITED2, CLDN1, CRIP1, CYBRD1, CYP51A1, DDIT3, DHCR7, DSP, DUSP1, EAPP, EGR1, EGR2, ELANE,
FAM117A, FDFT1, GADD45B, HMGCS1, HOPX, HTATIP2, IDI1, INSIG1, KLF2, KLF6, KRT14, KRT16, KRT17, KRT7, LDLR, LMO3, MAFF, MAGEA3, MCOLN1, MFAP5, MSMO1, NFATC1, PAWR, PECAM1, PER1,
PLPBP, PTX3, RBKS, RELB, RGCC, RHOA, RHOB, S100A7, SC5D, SCGB2A2, SDC4, SELENOP, SERPINB2, SPRR1A, SPRR1B, TACSTD2, TFAP2B, TNFRSF12A, TSC22D3, TUBB2A, ZFP36, ZNF430, ZNF544

Down-regulated or lower (67):
TNFSF10, BNIP3, EHF, LEF1, TRIM2, GALNT12, WIF1, MMP12, SLC26A2, SERPINA3, LGALS3BP, PTCH1, MUC16, C1S, SCGB2A1, DDIT4, IFI16, TLE1, MAP2K6, GJA1, A2M, CA12, TPI1, ARL4C, CP,
ITGA6, IFITM1, PIR, MATN2, LGALS9, ASRGL1, IFI44, BIN1, C4BPA, SPP1, PPM1H, C1R, CFI, ETV5, ITGA4, EDNRA, TSPAN13, EPHB2, TYMS, LRP8, ITM2A, LY6E, IGFBP3, SLC39A8, COL13A1,
SPATS2L, MRPS2, GNPTAB, MECOM, PECR, SCNN1A, LMNB1, PARP1, IFI44L, MSX1, MMP7, ADM, SELENBP1, CYBA, SEZ6L2, MUC5B, ITM2C
